Organism: Homo sapiens
Source: Enrichr library L1000 Kinase and GPCR Perturbations
Set type: genes differentially expressed after knockdown, knockout, mutation or overexpression of the named gene
Resource: https://clue.io/

Up-regulated or higher (300):
INE1, CETN1, ESR2, SLC7A2, MBP, OBP2A, ZNF391, DDX31, GUCY2F, PDE7B, NSUN7, GPR157, CASP1, SNTB1, NR6A1, LAGE3, MBNL2, ZNF205-AS1, N4BP1, KCNK13, ENGASE, GPLD1, EXOSC5, CCDC33, RNASEL,
DGCR6L, NCAPH2, FOXH1, NYX, FCGR1A, SMIM7, ASIC2, HRH4, CRYAA, FERRY3, CARF, GOSR1, PTPN1, KIF25, ATP2B2, EFNB1, SYT12, LINC01565, KIR2DL1, CEBPB, LHX3, KIR2DS4, PMFBP1, AVPR1B, DKFZP434A062,
GTPBP1, STAR, CCKAR, CAMTA2, NPY4R, DCHS2, TAPBPL, BICRA, GFRA4, HHLA1, SLC22A7, CRHR2, CEBPD, DENND6B, SLC1A5, LRRC23, NEURL1, WDR62, A4GNT, OR1D2, TLR3, RGSL1, TRMU, EXD3, TNNT3,
SEL1L, CRELD1, MB, TRIM26, GRIN2C, BPHL, TBX2, SYT13, HCG4, KIF3B, ANKRD6, PTPRF, DDO, LMAN2, SLC2A9, CPLANE1, OR1F2P, PCDHB13, ZSWIM1, TUBA8, SOS2, H3-4, LYST, ACR, ERGIC3,
APOL5, R3HCC1L, CDH16, ADAP1, FRMD4A, FMO4, CAV3, ARHGEF15, DND1, MYH4, FAM153A, ZNF354A, DDIT3, TF, PPM1A, RAB27A, ARHGAP32, CCNE2, KNL1, GLUD2, KRTAP2-4, FMR1, KIR2DL4, TIAM2, RANBP1,
MAGEF1, C2CD3, CPLANE2, CD101, LCOR, HEBP1, GAD2, GBX1, TCFL5, NBR2, MYBPC2, SARDH, KRT19P2, ST3GAL2, CACNA1S, FUT5, TRPV5, MGC2889, TTTY2, IFNB1, ASH1L, FGF16, RNF6, LCAT, OPRD1,
ATP6V1F, RAD54B, RIMS2, UBR5, ASCL3, IQSEC1, AGBL3, TRADD, LOC441204, EDN2, SLC6A1, TRDN, NCF2, GPR176, RPS6KA4, ETNPPL, SF3B4, CELA2A, ACVR1B, CLN6, MATN1, ZNF839, NCR1, MYH13, HRH2,
THRB, NOX3, SOD2, GEMIN7, POM121, KCNN1, RAB17, OR5I1, UBA6, DDN, EMX1, FGF21, MARCHF1, POLDIP3, GRIP2, MRPL41, NFKB2, RTP4, RUSF1, CD52, CAPN10, NDOR1, FAM76A, PDE1C, KATNIP,
PRY, OR10H3, NXPH3, DIS3, SYT17, PLEK, GNPDA1, PROP1, PRR34, TRIM21, SCN10A, ROCK2, POU4F3, IL1A, CRYBG2, POU3F1, FDXR, CCDC87, ELL, USP5, MC5R, TCF20, ETV7, FSTL4, PDPK1,
CASR, TFIP11, VPS53, COX6A2, SLC2A11, RXFP3, LOC100131510, ZNF576, IL13RA1, MAS1, PHYHIP, DRD2, NPC1L1, FOXL1, SPO11, MIA2, ZNF395, PPFIA2, STRADA, ACO2, SERPINF2, CD247, FADS3, TP53I11, SPINT3,
MDM2, MAP3K20, CHAF1B, CHRND, RBM17, COA7, SAYSD1, ESRRA, RPGRIP1, PLA2G2E, SLC7A4, CHRNA2, KCNA10, RGS14, HROB, TRAF3IP2, POLG, FLJ20712, ZNF778, ZFC3H1, CLDN14, CASQ1, PSG11, SLC5A4, MYBPH,
GPSM3, OSBP, ATP5F1D, FOXJ1, TYMP, TAS2R1, IGHG1, TMEM143, SQSTM1, EFR3B, PSMD11, SLC25A17, EDEM3, NEMP1, SUPT6H, RAPGEF1, APOA1, PPBPP2, IL22, ATG10, SRCAP, KIAA0930, TMPRSS6, CHAT, GNB5

Down-regulated or lower (300):
AASDHPPT ACAP1 ACTA2 ACTR1B ADAM19 ADAM20 ADAMTSL3 ADCYAP1R1 ADRA2A ALDH2 AOC3 AP4S1 APPBP2 ARC ARFIP2 ARHGAP1 ARHGEF12 ARMH3 ASB6 ASF1A ASIC1 ASMT ATF7IP ATG16L1 ATP2B3
ATP6V0D1 B4GALNT1 BHLHE41 BRD3 BRD8 C11orf58 C12orf43 CADM4 CAMKMT CAMTA1 CAND2 CAPZB CBLN1 CCNI CCNT1 CCR10 CDC20 CDC23 CDK13 CDK16 CDK2AP1 CDK5RAP2 CDKN2A CDKN2B CDR2L
CELSR3 CEP112 CEP76 CFL1 CHRNE CKAP4 CKAP5 CLDN16 CLIC4 CLSTN1 CLTC CMA1 CMTR1 COL14A1 COL4A4 COMMD9 CORO7 CPLX2 CRTAM CRY2 CRYGC CSNK1G3 CTSW CUL5 DAPK3
DCTN5 DCXR DDX49 DEPDC1 DGUOK DHCR24 DHCR7 DLGAP4 DNM1 DOK4 DOLPP1 DUT EDC4 EEF1AKMT2 EEF1G EFCAB6 EFS EIF4G2 ELAVL2 EMID1 EPPIN FAM149B1 FAM168A FEZ2 FHL2
FHL5 FIS1 FOXD3 FOXM1 FSTL1 FUT2 FXN GAR1 GCLM GDAP1L1 GFOD3P GNAO1 GNPTAB GOLGA2P5 GPBP1L1 GSK3B GSTM2 H1-1 H2AC4 H3C7 H4C13 HABP4 HAND2-AS1 HDGF HMGB1
HNRNPA1 HOXB6 HRAS HSD17B3 HSD3B1 HTR1F ICE2 IFNA6 IL21R IL36RN ISLR IST1 ITGA9 ITPA JMJD7 KDM4D KIDINS220 KIF2A KIF3A KIF5B KIF5C KPNA6 KPNB1 KRR1 KRT3
KRT81 LHX5 LIN7C LMAN1 LOC441601 LOC646934 LSS MADD MAGED1 MAGI1 MAP1B MAP3K12 MEAF6 MED31 MED8 MINAR1 MLEC MMRN1 MNT MRPL19 MTA2 MTMR4 MYO1B NDUFAF5 NEFH
NIN NIPSNAP1 NKTR NME1 NME3 NPY2R NSD1 NT5DC2 NTM NUBP2 NUBPL NUP88 OGG1 OLAH P2RY10 PCDHA10 PCDHA5 PCNP PCYT1B PGAM2 PHACTR4 PIAS3 PIGZ PIM2 PINK1
PKN1 PLIN1 PMEPA1 POLR2L POLR3B POLR3F PPP1R12A PPP2R1A PPT2 PREB PRKACG PRM2 PSD4 PSMD1 PTGIS PTTG3P PWP1 R3HCC1 RANBP17 RBM10 RBM15 RBM23 RCAN3 RNF185 RNF2
RNF24 RP2 RPL12 RPL13A RPL27 RPL30 RPL32 RPL7A RPN2 RPS13 RPS15A RPS2 RPS4X RPSA SCAF11 SCNN1G SETD2 SF3A3 SGCB SIDT2 SLC12A8 SLC16A5 SLC25A23 SLC25A38 SLC33A1
SLC61A1 SLC67A2 SLC9A7 SMG5 SMIM14 SPARC SPG21 SPINT2 SSB ST3GAL4 STATH STK25 STX12 TARBP2 TBC1D13 TCF25 TEDAR THTPA TIMM10B TM2D3 TMCO1 TMEM222 TNP1 TOP1 TPI1
TPM1 TRAFD1 TRAK2 TRAPPC4 TRAV8-3 TRGV5 TUBB3 TUBB4B TYMS UBE2I UBE3B UBE4A UBL4A UNC119B VBP1 VCL VPS4A WDR11 WIPI2 WNT8B WRN WWTR1 ZNF142 ZNF528 ZNF639

Set: GRK5 knockdown 96h HA1E
